Gene set: GSE142210 2 V 5 PANOBINOSTAT HUMAN (part 2 of 2)
Species: Homo sapiens
Database: Enrichr library RummaGEO DrugPerturbations 2025
Study: GSE142210
Set type: genes differentially expressed after treatment with a drug or compound
Resource: https://rummageo.com/

Down-regulated or lower, continued:
AMACR, AMN1, AMOT, AMPH, ANGEL1, ANKDD1A, ANKRD1, ANKRD29, ANKRD46, ANO10, ANXA4, AP1S2, AP1S3, AP2A1, AP3S1, APBB2, APEH, APLF, APLNR, APLP1, APLP2, APMAP, APOLD1, APP, AQP11,
AQP3, ARC, ARFIP1, ARG2, ARHGAP18, ARHGAP20, ARHGAP26, ARHGAP9, ARHGEF3, ARL15, ARL3, ARL4A, ARL4C, ARL6, ARL6IP5, ARL6IP6, ARLN, ARMH4, ARRB1, ARRB2, ARRDC4, ARSA, ARSK, ASAH1, ASIC1,
ASL, ASMTL, ASPHD2, ASRGL1, ATCAY, ATOX1, ATP13A2, ATP1A3, ATP1B1, ATP1B2, ATP1B3, ATP23, ATP5MC3, ATP6AP2, ATP6V0A1, ATP6V0D1, ATP6V0E2, ATP6V1A, ATP6V1B2, ATP6V1D, ATP6V1G2, ATP7A, ATP7B, ATP8A1, ATP8B1,
ATRNL1, AZGP1, AZIN2, B2M, B3GAT3, B3GNT2, B4GAT1, BACE1, BACE2, BAIAP2, BAIAP3, BAMBI, BASP1, BBLN, BBOF1, BBS10, BBS2, BBS7, BBS9, BCAM, BCAP29, BCAS4, BCAT2, BCKDHB, BCL2L11,
BCO2, BDKRB2, BDNF, BEX2, BEX3, BEX5, BICC1, BIRC3, BLVRA, BMAL1, BMERB1, BMF, BMP2, BMP4, BMPR2, BPGM, BPHL, BPNT1, BRS3, BSG, BTBD3, BTN2A2, BZW2, C11orf71, C12orf60,
C14orf132, C1GALT1, C1GALT1C1, C1orf21, C1orf226, C1orf74, C1QL1, C1QL4, C1QTNF2, C20orf96, C21orf91, C2orf81, C3, C4orf33, C5orf24, C6orf120, C6orf89, C7orf57, CA12, CA2, CA8, CAAP1, CACNA1G, CADM1, CADM3,
CADM4, CALB2, CALCOCO1, CALCRL, CALHM5, CALM1, CALM3, CALR, CAMK2D, CAMK2N1, CAMK2N2, CAMK4, CAP1, CAPN5, CAPN6, CARHSP1, CARMIL2, CASP9, CASTOR2, CAVIN1, CBR1, CBR4, CCDC110, CCDC112, CCDC126,
CCDC184, CCDC3, CCDC69, CCDC85B, CCM2L, CCN2, CCNA1, CCND2, CCNH, CCS, CD1D, CD24, CD274, CD302, CD44, CD46, CD52, CD70, CD81, CD82, CD9, CDC14A, CDC37, CDC50A, CDCA7L,
CDH11, CDH24, CDIPT, CDK18, CDK5R2, CDKN1C, CDKN2B, CDKN2D, CDON, CDPF1, CDYL2, CEMIP2, CEND1, CEP19, CERS6, CFAP99, CFH, CGN, CGNL1, CGREF1, CHAC2, CHCHD7, CHEK2, CHML, CHMP1B,
CHN1, CHORDC1, CHRM4, CHRNA5, CHST11, CHST12, CHST2, CHST7, CHST8, CISD1, CITED2, CITED4, CKB, CKMT1B, CLASP1, CLCN4, CLCN5, CLDN1, CLEC2D, CLIC4, CLIC5, CLN5, CLSTN3, CLU, CLYBL,
CNIH2, CNKSR3, CNN1, CNNM3, COG2, COL26A1, COL4A4, COL5A3, COL8A1, COMMD6, CORO1A, COTL1, COX6A1, CPA4, CPEB4, CPLX1, CPM, CPNE3, CPOX, CPQ, CREB3L3, CREBL2, CREG1, CRIP2, CRIPT,
CRISPLD2, CRLF1, CROT, CRYBG2, CRYL1, CSGALNACT1, CSPG5, CSRNP1, CSRP1, CSRP2, CSTB, CTC1, CTNNBIP1, CTR9, CTSA, CTSB, CTSC, CTSF, CTSH, CTSV, CTTNBP2NL, CTXN1, CX3CL1, CXADR, CXCL14,
CXCR4, CXXC1, CYB5A, CYB5D2, CYB5R1, CYCS, CYFIP2, CYP1A1, CYP1B1, CYP2R1, CYP2S1, CYP2U1, CYP39A1, CYP4F22, CYRIA, CYSTM1, CYTH3, CYTL1, DAAM1, DACT1, DACT3, DAD1, DAG1, DAGLB, DALRD3,
DAPK1, DAPK3, DBT, DCAF6, DCBLD1, DCXR, DDAH2, DDHD1, DEFB1, DENND2C, DENND3, DENND4A, DEPDC7, DEPP1, DEPTOR, DGCR6L, DHCR24, DHRS1, DHRS2, DHRS7, DIABLO, DIPK1A, DIRAS1, DISP2, DISP3,
DIXDC1, DKK3, DLGAP3, DMD, DMKN, DNAAF19, DNAAF3, DNAH6, DNAI1, DNAI3, DNAI4, DNAI7, DNAJB1, DNAJC1, DNAJC12, DNAJC6, DNASE1L1, DNER, DNM3, DOCK4, DOK7, DOP1A, DOP1B, DPM3, DPYD,
DRC10, DRD2, DSEL, DTX4, DUSP10, DUSP12, DUSP14, DUSP6, DYNLT3, DYRK3, EDA, EDIL3, EEFSEC, EEIG2, EEPD1, EFEMP1, EFHC1, EFHD1, EFNA3, EFNB1, EFNB2, EFR3A, EFR3B, EGFL7, EGR1,
EHD1, EHD3, EHD4, EID1, EID2, EIF4A3, EIF4E3, EIF4EBP2, ELAPOR2, ELAVL2, ELOF1, ELOVL3, ELOVL4, ELOVL7, EML2, EML5, EML6, ENAH, ENC1, ENDOD1, ENO2, ENOX1, ENPP1, ENPP2, ENPP5,
ENTPD5, EPAS1, EPHA4, EPHB6, EPN2, EPS8L2, ERBB3, ERC2, ERI1, ERMP1, ERRFI1, ESYT1, ETFBKMT, ETFDH, ETFRF1, ETHE1, ETNPPL, ETV1, ETV7, EVI5, EXOC6, EXOC6B, EXT1, EXT2, EXTL2,
EZR, F11R, F2R, F2RL1, FABP4, FAHD1, FAM107B, FAM117A, FAM131B, FAM162A, FAM171A2, FAM171B, FAM220A, FAM227B, FAM229B, FAM234A, FAM3C, FAM43A, FAM43B, FAM89B, FAM8A1, FAM91A1, FANK1, FBLN5, FBN1,
FBXL15, FBXO3, FBXO33, FDX1, FDXR, FERMT2, FGD4, FGD6, FGFR1OP2, FGFR4, FHIP1A, FIG4, FILIP1L, FKBP1A, FKBP1B, FKBP5, FKBP7, FLRT3, FLT1, FLVCR2, FLYWCH2, FNBP1L, FOLR2, FOS, FOXN3,
FOXO1, FOXO4, FOXO6, FPGT, FPR1, FRAS1, FRMD3, FRMD5, FRRS1, FRYL, FSCN1, FSTL4, FSTL5, FTH1, FTL, FUCA1, FXYD7, FYN, FZD1, FZD4, FZD7, FZD9, GABARAP, GABARAPL2, GABRB3,
GABRQ, GAD1, GADD45B, GAL3ST1, GALNT1, GALNT10, GALNT12, GALNT18, GALNT2, GALT, GAS6, GATM, GBA1, GBP2, GBP4, GCA, GCDH, GCH1, GCHFR, GCNT1, GDAP1, GDE1, GDF11, GDF15, GDPD1,
GDPD5, GEMIN8, GET1, GFPT2, GGCX, GGH, GINM1, GIPC1, GJA1, GLCE, GLIPR2, GLMN, GLRB, GLRX5, GLS2, GLYAT, GM2A, GMCL1, GMDS, GMFB, GMFG, GMNN, GMPR, GNAI1, GNAI2,
GNAO1, GNB1L, GNG4, GNPTAB, GNS, GOLGA7B, GPAA1, GPAT4, GPATCH11, GPC2, GPC4, GPD1L, GPNMB, GPR137C, GPR155, GPR162, GPR85, GPRC5A, GPRC5B, GPRIN1, GPRIN3, GPS2, GPX3, GPX4, GRAMD1C,
GRAMD2B, GRN, GSKIP, GSN, GSTA1, GSTA4, GSTM2, GSTM3, GSTM4, GTF2B, GTPBP8, GULP1, GXYLT2, H1-0, H1-10, H1-2, H2AC6, H2BC21, H2BC5, H3-3B, H4C15, HABP4, HADHB, HAND1, HAP1,
HAPLN3, HBA1, HCFC1R1, HCFC2, HCK, HDAC11, HDAC3, HDAC5, HECTD3, HEMK2, HERC5, HES2, HES6, HES7, HEXB, HEY1, HIBADH, HIBCH, HIVEP3, HLA-A, HLA-B, HLA-DMA, HLA-DMB, HLA-DPA1, HLA-DRA,
HLA-DRB1, HLA-DRB3, HLA-E, HLA-F, HLTF, HMG20B, HMGN3, HMSD, HOMER2, HOOK2, HOXA13, HOXB13, HOXC13, HPCAL1, HPCAL4, HPGD, HPS3, HPS5, HPSE, HS1BP3, HS2ST1, HS6ST1, HSD11B1L, HSD17B8, HSDL2,
HSP90AA1, HSPA4L, HTRA1, HYCC1, HYKK, IARS2, ICMT, ID1, ID2, ID3, ID4, IDH1, IDS, IER2, IER3, IER5, IFI30, IFI6, IFIT1, IFITM1, IFNGR1, IFT22, IFT52, IFT70A, IFT70B,
IFT88, IGFBP2, IGFBP3, IGFBP7, IGSF3, IGSF8, IKZF2, IL11RA, IL17RD, IL18, IL1RAP, IL21R, ILDR2, ILK, INAFM1, INKA2, INPP5F, INPP5K, INSIG1, INSIG2, IPMK, IQGAP2, IQUB, IRF8, IRGM,
ISG15, ISYNA1, ITGA1, ITGA2, ITGA6, ITGA7, ITGB4, ITM2B, ITM2C, ITPK1, JAG1, JPH1, JPT1, JUND, JUP, KAT2B, KBTBD3, KBTBD7, KCNB1, KCNH2, KCNH3, KCNJ10, KCNJ2, KCNK9, KCNN1,
KCNS3, KCTD12, KCTD17, KDM1B, KDR, KHK, KIAA0513, KIF20B, KIF3A, KIF5C, KIFAP3, KIRREL2, KIT, KLF5, KLHL24, KLHL25, KLHL28, KLHL7, KLHL8, KLLN, KLRC2, KLRC3, KREMEN1, KREMEN2, KRT8,
KRT81, KRT86, KRTAP1-5, KRTAP2-3, KYAT1, L2HGDH, L3MBTL3, LACTB, LAMP2, LAPTM4B, LAYN, LCMT1, LDAF1, LDHD, LDOC1, LFNG, LGALS3, LGI3, LGMN, LGR4, LIFR, LILRA3, LIMA1, LIMCH1, LIPH,
LLGL2, LMBR1, LMBRD1, LMBRD2, LMCD1, LMO7, LMOD1, LMTK3, LNX2, LOC102724023, LPCAT2, LPCAT3, LRATD1, LRATD2, LRBA, LRCH2, LRP11, LRP6, LRPAP1, LRRC1, LRRC15, LRRC17, LRRC20, LRRC28, LRRC8B,
LTA4H, LUM, LUZP1, LYPD6, LYRM9, LYSET, LZTS1, MAD2L2, MAFB, MAN1A1, MAN1C1, MANBA, MAP1LC3A, MAP2K3, MAP3K13, MAP9, MAPK8IP1, MAPK8IP2, MAPRE2, MAPT, MARCHF2, MARCHF3, MARCKS, MARCKSL1, MATCAP2,
MATN2, MATN3, MBLAC2, MBOAT2, MC5R, MCAM, MCC, MCEMP1, MCOLN1, MCTP1, MCU, MDH1, MED20, MEGF9, MEIS1, MERTK, METAP1, METRN, METTL14, METTL25B, MFSD11, MFSD12, MGAT4A, MGST3, MICA,
MICB, MICU1, MIF4GD, MIMS2, MINDY2, MINPP1, MIPEP, MITF, MKNK1, MLF1, MLLT3, MMD, MMP1, MMP12, MMP13, MMP15, MMP16, MMP17, MMP24OS, MMP28, MN1, MOCS1, MOCS2, MORN5, MOSPD1,
MOXD1, MPC1, MPC2, MPLKIP, MPND, MPP2, MPP7, MSX2, MT1F, MT1X, MT2A, MT3, MTM1, MTRES1, MTUS1, MUC3B, MXI1, MYBL1, MYCBP2, MYCL, MYEF2, MYEOV, MYL12A, MYL12B, MYLIP,
MYO1D, MYO5B, MYO6, MYORG, MYZAP, N4BP2L1, NABP1, NAGK, NANOS1, NAP1L3, NAPEPLD, NATD1, NBEA, NCALD, NCAM1, NCEH1, NCKIPSD, NCOA7, NDFIP2, NDRG1, NDRG2, NDRG3, NDUFA2, NDUFB1, NDUFB3,
NEDD4L, NEDD9, NEO1, NEURL1B, NFASC, NFE2L3, NFS1, NGFR, NHERF1, NID2, NIM1K, NIPSNAP1, NIT1, NKD1, NKD2, NKIRAS1, NKX1-2, NLK, NLRP5, NME7, NMNAT2, NMRK1, NOA1, NOMO1, NOSIP,
NOTCH2NLB, NPC2, NPHP1, NPL, NPRL2, NPTN, NPTX2, NPTXR, NQO1, NR4A3, NRGN, NRN1, NRXN2, NSF, NSG1, NT5E, NTHL1, NUDT11, NUDT12, NUDT18, NUDT19, NUDT4, NUDT6, NUDT7, NXN,
NXPH3, OASL, OAT, OAZ2, OCEL1, OGDH, OGDHL, OGFRL1, OLFM2, OLFML2A, OLFML2B, OPN3, OPTN, OSBPL11, OSBPL3, OSBPL6, OSBPL8, OSBPL9, OSER1, OSGIN1, OSTF1, OSTM1, OTULINL, P2RX7, P4HA2,
PACC1, PAG1, PAIP2B, PALLD, PANK3, PAPSS1, PAQR3, PAQR8, PARD6A, PARD6B, PARM1, PBX1, PBXIP1, PCBP3, PCCA, PCDH1, PCDH10, PCDH20, PCDH7, PCDH9, PCDHGC3, PCLAF, PCMTD2, PCP4L1, PCTP,
PCYOX1, PCYOX1L, PDE2A, PDE4DIP, PDE6D, PDE9A, PDGFD, PDGFRL, PDHA1, PDIA4, PDK3, PDK4, PDLIM5, PDXP, PDZD2, PDZD7, PECR, PEG10, PELI1, PEPD, PERP, PEX39, PGM2, PGM2L1, PHETA1,
PHOSPHO1, PIAS1, PICALM, PID1, PIERCE1, PIGF, PIGH, PIGM, PIGN, PIGV, PIK3R1, PIK3R3, PIM2, PINK1, PINX1, PIP4P2, PITPNC1, PKIG, PKP2, PLA2G12A, PLA2G15, PLA2G4A, PLA2G7, PLAAT3, PLAC1,
PLAG1, PLAT, PLCD1, PLCD3, PLCE1, PLCG2, PLCL1, PLCXD2, PLD3, PLEKHA5, PLEKHH2, PLPP1, PLPP6, PLPPR2, PLPPR4, PLS1, PLSCR4, PMEL, PNMA2, PNPLA2, PNPLA8, PODXL, POGLUT2, POLG2, POLR2L,
POLR3G, POLR3GL, PORCN, POTEF, PPARGC1A, PPFIBP2, PPL, PPM1E, PPM1H, PPM1J, PPM1L, PPP1CC, PPP1R16B, PPP1R2, PPP1R21, PPP1R3C, PPP2R2B, PPP2R5A, PPP3CA, PPP3CB, PPP4R4, PRADC1, PRAF2, PRCP, PRDX1,
PRICKLE1, PRKAA2, PRKAR2B, PRKCA, PRKCI, PRKCSH, PROC, PRPS2, PRRG1, PRRG4, PRRT3, PSD2, PSG4, PTEN, PTGER4, PTGES, PTGFR, PTGR1, PTGS1, PTMA, PTMS, PTN, PTPRU, PTTG1IP, PXMP2,
PYGL, QSOX1, RAB11FIP1, RAB11FIP4, RAB26, RAB27B, RAB31, RAB39B, RAB3A, RAB3B, RAB3C, RAB3IP, RAB4A, RAB6B, RAB8B, RAB9A, RABGAP1L, RABIF, RAC2, RADX, RAET1G, RAI2, RALGAPA2, RALGPS1, RALGPS2,
RAP1A, RAP2A, RASA4, RASD2, RASGRP2, RASSF2, RASSF3, RASSF4, RASSF8, RBBP5, RBKS, RBM47, RCAN2, RCBTB1, RCN3, REEP1, REEP2, REEP6, RELL2, REPS1, REPS2, RET, RETREG1, RETSAT, RFESD,
RFK, RFPL4A, RFX5, RGS10, RGS17, RGS2, RGS9BP, RHOB, RHOBTB2, RHOBTB3, RHOC, RHOT1, RHPN1, RHPN2, RIC1, RIGI, RIMKLA, RIMS3, RING1, RIOK3, RIPK4, RITA1, RMC1, RNASE4, RNASEH2A,
RNASEH2C, RNASET2, RND1, RND2, RNF11, RNF122, RNF138, RNF141, RNF144B, RNF150, RNF187, RNF20, ROBO1, ROGDI, ROPN1L, RORC, RPL17-C18orf32, RPRD1A, RPS26, RPS27L, RPS28, RPS6KA1, RPS6KA2, RRAD, RRAGA,
RRAS, RRM2B, RSPH4A, RSU1, RTBDN, RTKN2, RTL8C, RTN2, RTN3, RUNDC3A, RYBP, S1PR1, S1PR3, SAA2, SAMD12, SAMD5, SAMD9, SAMHD1, SAP18, SAP30, SARAF, SAV1, SBK1, SC5D, SCAI,
SCAMP1, SCAMP5, SCAND1, SCARB2, SCD5, SCG2, SCGB1D1, SCN3A, SCN4B, SCN9A, SCOC, SDC2, SDC4, SDCBP, SDHA, SDHAF3, SEC22B, SELENBP1, SELENOP, SEMA3C, SEMA3F, SEMA4F, SEMA5A, SEMA6A, SEMA6B,
SEMA6C, SEPTIN3, SEPTIN4, SEPTIN6, SERAC1, SERPINB2, SERPINE1, SERPINE2, SERPINI1, SESN3, SFR1, SFRP1, SFTPA2, SFXN3, SGMS1, SGPP1, SGTB, SH3BGRL, SH3BGRL2, SH3GL3, SH3GLB2, SH3PXD2B, SHC4, SHD, SHF,
SHISA2, SHMT1, SIPA1, SIPA1L2, SIRAL1, SIRT2, SIRT4, SKAP2, SKIC3, SLAIN1, SLC12A2, SLC12A8, SLC16A1, SLC16A2, SLC16A3, SLC16A4, SLC17A5, SLC17A7, SLC1A1, SLC20A2, SLC22A17, SLC23A1, SLC25A10, SLC25A11, SLC25A21,
SLC25A23, SLC25A30, SLC25A39, SLC25A4, SLC25A40, SLC25A44, SLC26A2, SLC27A1, SLC29A2, SLC29A4, SLC2A12, SLC2A13, SLC2A3, SLC2A4, SLC30A1, SLC30A3, SLC30A4, SLC31A2, SLC33A2, SLC35A1, SLC35D4, SLC37A4, SLC38A1, SLC38A12, SLC38A3,
SLC39A10, SLC39A3, SLC39A6, SLC40A1, SLC41A2, SLC41A3, SLC44A1, SLC44A3, SLC45A1, SLC46A3, SLC48A1, SLC4A11, SLC4A8, SLC5A3, SLC60A2, SLC66A3, SLC6A8, SLC7A5, SLC8A1, SLC8A2, SLC8B1, SLC9A7, SLC9A9, SLITRK4, SLITRK6,
SLPI, SMAD6, SMARCD3, SMIM10L2B, SMIM3, SMIM30, SMOC1, SMPD1, SMPD3, SMPDL3B, SMYD3, SNAI3, SNAP25, SNAP29, SNAPC1, SNCB, SNPH, SNTA1, SNX18, SNX2, SNX30, SOD2, SORBS1, SORT1, SOX4,
SP4, SP8, SPARC, SPATA17, SPATA2L, SPATA6, SPICE1, SPRY1, SPRY3, SPSB3, SPTLC3, SPTSSA, SPTSSB, SQSTM1, SRCIN1, SRD5A1, SRD5A3, SREBF1, SRGAP2, SRGAP2B, SRPX, SRR, SRXN1, SSBP2, SSBP3,
SSTR2, SSX2IP, ST3GAL5, STARD5, STAT1, STAU2, STC1, STIM2, STK17B, STMN2, STMN3, STN1, STOM, STOML1, STON1, STRBP, STUM, STX11, STX7, STYX, SULF2, SUMF2, SUN1, SUSD4, SV2A,
SVIP, SYAP1, SYDE2, SYN1, SYNGR2, SYNPO2, SYP, SYPL2, SYT12, SYT14, SYT17, SYT5, SYT7, SYTL2, SYTL3, TACR1, TAF10, TBC1D2B, TBC1D7, TBPL1, TCEAL7, TCN2, TCP11L2, TDRD10, TDRKH,
TENM1, TENT5C, TESK2, TEX2, TEX9, TFAP2C, TFB1M, TFPI2, TGFA, TGFBR2, TGFBR3, TGM2, THBS1, THEM6, THEMIS2, THRA, THSD1, THY1, TIAM1, TIMP3, TINAGL1, TIPE1, TJP3, TKT, TLCD4,
TLN2, TM7SF2, TM7SF3, TMC6, TMC7, TMCC2, TMCC3, TMED8, TMEFF2, TMEM100, TMEM102, TMEM106B, TMEM120B, TMEM123, TMEM130, TMEM131L, TMEM132A, TMEM135, TMEM141, TMEM14A, TMEM151A, TMEM169, TMEM170B, TMEM175, TMEM178B,
TMEM179B, TMEM205, TMEM245, TMEM25, TMEM255B, TMEM256, TMEM38A, TMEM41B, TMEM45A, TMEM47, TMEM50A, TMEM59L, TMEM67, TMEM86A, TMOD2, TMSB10, TMSB4X, TMT1B, TMX1, TNFAIP1, TNFAIP3, TNFAIP6, TNFAIP8, TNFRSF19, TNFRSF21,
TNFRSF9, TNFSF9, TOB1, TOR1AIP2, TOR1B, TP53INP1, TP53INP2, TPCN1, TPM2, TPMT, TPPP, TPST2, TRAFD1, TRAK2, TRAPPC1, TRAPPC6A, TRAPPC9, TRIB2, TRIM36, TRIM6-TRIM34, TRIM9, TRNP1, TRPM4, TSEN54, TSLP,
TSPAN13, TSPAN15, TSPAN2, TSPAN33, TSPAN5, TSPAN9, TSPYL1, TSPYL4, TSTD1, TTC13, TTC29, TTLL1, TTYH2, TUBA1A, TUBB2A, TUBB2B, TUBB3, TUBB4A, TUBG1, TUFT1, TWSG1, TXNDC11, TXNDC16, TXNDC17, TXNIP,
UBE2D1, UBE2E2, UBE2W, UBE3D, UBL3, UBL4A, UBL5, UBLCP1, UCP2, ULBP2, UNC13A, UNC13B, UNC5B, UPP1, UROS, USB1, USP15, USP2, USP53, UXS1, VANGL1, VASH1, VASH2, VASN, VAT1,
VAT1L, VCAN, VCL, VDR, VGF, VGLL3, VIM, VKORC1, VPS13A, VPS41, VPS8, VSIR, VWA5A, VWA5B2, WASHC4, WDR17, WDR19, WDR47, WDR7, WLS, WNT4, WNT6, WNT9A, WSCD1, WWC1,
WWTR1, XPR1, XXYLT1, YPEL1, YPEL2, YPEL3, ZBTB42, ZBTB7C, ZC2HC1A, ZC4H2, ZCCHC12, ZCCHC24, ZDHHC11B, ZDHHC12, ZDHHC2, ZDHHC20, ZDHHC22, ZDHHC23, ZDHHC3, ZFAND6, ZFP90, ZFYVE1, ZFYVE28, ZMAT3, ZMYND10,
ZNF143, ZNF184, ZNF260, ZNF277, ZNF28, ZNF280A, ZNF287, ZNF30, ZNF354A, ZNF540, ZNF761, ZRANB1, ZSCAN2, ZSCAN32, ZSWIM7, ZYG11B
